Set: CB-44-FA25_1uM
Species: Homo sapiens
Database: Harmonizome dataset NIBR DRUG-seq U2OS MoA Box Gene Expression Profiles
Description: Dose=1uM, N-Tosyl-L-phenylalanyl chloromethyl ketone (Novartis, 439647)
Link: https://pubchem.ncbi.nlm.nih.gov/compound/439647
Set type: drug perturbation
Association: gene-drug perturbation associations by differential expression of gene following drug perturbation
Measurement: gene expression by RNA-seq

Increased expression (27):
PPDPF, HSPB1, RPL31, RHOG, TNNT1, PGP, LAS1L, C19orf33, SERP1, COPZ1, PRRX2, PHPT1, CLPP, ENAM, WBP1, GNA12, MYL9, PRMT1, GRINA, RPLP1, FBXW5, SEMA4A, CDK17, TCF25, AP2S1,
MYL6, DEPP1

Decreased expression (5):
JPT1 SEPTIN11 ANAPC11 RPL30 TMEM167A
